CRCGN010_HEPG2_24H:H23
Homo sapiens, Harmonizome dataset Carcinogenome Chemical Perturbation Carcinogenicity Signatures

etodolac 2.5 um perturbation at 24 h in HEPG2 (Carcinogenome)

Set type: small molecule perturbation
Association: gene-small molecule perturbation associations by differential expression of gene following small molecule perturbation
Measurement: gene expression by L1000 assay

Increased expression (23):
DYNLT3, NUDT9, HERC6, CARMIL1, STIMATE, EVL, HLA-DMA, DIPK1A, NOSIP, MAP7, PRKCH, UBQLN2, P4HTM, MCOLN1, NOTCH1, GPER1, EPHB2, SIRT3, TNIP1, IKZF1, RPA3, OAS3, LOC122526780

Decreased expression (16):
CD320, ST6GALNAC2, PKIG, CDKN1B, PPP2R3C, HERPUD1, EIF5, GOLT1B, ZNF586, PLEKHJ1, CCDC86, MAP4K4, FABP5, ATP6V1D, PROS1, HSPB1
